Screen: Tumor cell response to NK cells in B16-F10, NK (activated natural killer) cells 1 Ratio of effector cells/target cells
Species: Mus musculus
Database: BioGRID ORCS
Description: Authors screened for tumor-specific genes that are associated with NK cell sensitivity|Hit genes increased sensitivity to NK cell exposure upon KO
Cells: B16-F10 (Melanoma Cell Line)
Setup: NK cell exposure, 3 Days, NK (activated natural killer) cells 1 Ratio of effector cells/target cells
Phenotype: cell proliferation
Library: Brie (mouse) (CRISPRn, knockout, Cas9)
Format: Pool, negative selection
Genes scored: 20229
Analysis: MaGeCK
Hit criterion: Score.2 (p-Value) < 0.05
Study: Freeman AJ (2019), PMID 31509742

Hits (1048):
Tap2, Jak2, Prkcsh, Fmo1, Atraid, Rela, Jak1, Or13p10, SGR000122243.1_XPR003.1, Elk4, Adam39, Ctrl, Ptpn2, Socs1, Rnf31, Or2w2, Spata21, Or1j14, Klhdc1, Rnf169, Hsp90ab1, Ifngr2, Trp63, Tppp, Fitm2,
Vmn1r159, Necab1, Rbmx2, Mfap3l, Hps5, Rpl19, Slc39a14, Nr3c1, Usp18, Ganab, Sox14, Lpcat2, Vmn1r53, Slc7a11, Mpv17l, Or6c1, Mgrn1, Vmo1, Prdm2, Rtp2, Gm13271, Gm6902, Adissp, Efna3, Pigt,
Gdap2, Lpar5, Or5d41, Or8k24, Setdb1, Mtpn, Vmn2r103, Vmn1r222, Zscan12, Mup4, Cfap57, Scnn1a, B2m, Orai2, P3h3, Pdzd7, Pcdhac1, Galt, Zfp667, Kit, Edem2, Cenpo, Creb3l2, Cd300e, Trmo,
Or5al1, Gale, Man2a1, Kif19a, Ihh, Ascl3, Fbxw5, Crtam, Slc35a2, Zfp30, SGR000121540.1_XPR003.1, Or10n1, Agt, Postn, Cyb5d1, Leng9, H4c11, Rps6kl1, SGR000121832.1_XPR003.1, Rps6kb2, Nme2, Ripply3, Sphk1, Or5p63, Rmp64,
Flvcr2, Morc3, Edem3, Ifngr1, Acsl1, Prkd3, Capza2, Mrpl12, Sugt1, Ccdc85b, Shd, Them4, Vnn1, Brca1, Cyth2, Impa1, Wnt11, Ccl27a, Ost4, Nxn, Snx1, Vxn, Sacm1l, Mrpl37, Mrps12,
Enpp4, Clstn2, Snrk, Thnsl1, Irf1, Cldn16, Slc24a2, Vps36, Nfia, Lce1l, Naxe, Mab21l4, Onecut1, Igf2bp2, Cpq, Slc26a5, Fam186a, Lrrc19, Epha1, Dlg2, Tpk1, Chmp7, Ltbp4, Timp3, SGR000122343.1_XPR003.1,
Atg16l1, H2-T23, Noxo1, Dcaf12, Hjv, Unc93a2, 1700034J05Rik, Adamts17, Ccdc192, Ift140, Zfp995, Snrpb2, Or2b28, Barx1, Champ1, Cela2a, Rbck1, Lingo2, Or5an10, Or10v5, Trim46, Or52z13, Plxnd1, B020004C17Rik, Or6s1,
Pnmt, Nebl, Pnrc2, Med25, Elovl3, Duox2, Gas2l1, Fbxl17, Arhgap5, Tm2d2, Krtap13-22, Anapc13, H13, Prss2, Nmbr, Rnase9, Sp3, Grb2, Nsun6, Vmn1r120, Minpp1, Arl13b, SGR000121596.1_XPR003.1, Rab44, Sstr4,
Far2, Rap2b, Dhx29, Itga6, Xlr3c, Gtse1, Mcpt9, Ccnb2, Rbm26, Gtf2h3, Ptgfrn, Homer3, Zbtb32, Zfp72, Tle3, Cfdp1, Fanci, Alk, Aox4, Spi1, Polr2d, Tmem72, Ocm, Papss1, Mideas,
Tbx1, Pan2, Lrrn1, Zfp516, Sppl3, Zbed6, Tnip1, Or12d17, Fam72a, Pcdhb5, Tfap2d, Tap1, Tcstv1a, Prkra, Asnsd1, Pfn3, Pla2g4c, Il17rb, Or5b119, Adsl, Gnpda2, Psmd11, Actg2, Cypt12, Grin3a,
Kcnb1, Vmn1r255, Slc4a3, Cpn2, Or51a43, Cpt2, Stub1, Trem3, Mlf1, Pappa, Macf1, Saraf, Loxl3, Ets2, Akap12, Snx5, Pigk, Ascc2, Tdrkh, Nenf, Or3a1, Zscan21, Hps6, Serinc3, Or10h1,
Sema3g, Hsd17b3, Rph3al, Prrt3, Klhl31, Cyp2b13, Pkig, Eln, Rmi2, Npffr1, Cfap95, Siglech, Kcna10, Sestd1, Pmf1, Uap1l1, Usp19, Rhox2g, H2-M10.6, Tmem200c, Clk2, Or52r1, Or8g32, Qng1, Ahcyl1,
Cnn3, Cspg4, Tbc1d2b, Arfgap2, Atcay, Zfp747, Odam, Myo3b, Prom2, Crbn, Stat1, Tbc1d20, Carm1, Or1o2, Nrg2, Rbl1, Cfap65, Rmi1, Oplah, Or4x11, Abcc8, Cherp, Relch, Noazfp, Aspdh,
Ankfy1, Psg23, SGR000121871.1_XPR003.1, E2f3, Iqsec3, Tmem17, Ankrd35, Pex6, Sspo, Nav3, Gpaa1, Or8g17, Ephb4, Calm1, Tcstv2c, Lenep, Mtch1, Cog2, Ica1l, Fmod, Ccar1, Rai2, Fmn2, Otud3, Ctag2,
Tmem176b, Tnfrsf1a, Gja5, Tnfsf18, Lypd10, Atg5, B3gat2, Krtap19-9b, Podxl2, SGR000121758.1_XPR003.1, Slc36a4, Mag, Spmip1, Nat8f4, Potefam1, Slc5a4a, Lce1b, Sub1, Lysmd3, 4930550C14Rik, Fbxo42, Arnt2, Slc12a7, Samt1d, Mtr,
Or5b124, Gpx8, Slc3a1, Gcnt3, Cfap69, Nsd3, Rpp14, Irf2, Npy2r, Cnp, Atp2b2, Smim7, Atf6, Zbtb34, Ppp1r3e, Gpr171, Pmaip1, Vbp1, Ccdc136, Cnksr2, Uqcr10, Ppp1r1b, Serpinb2, Ly6g5c, Wbp2nl,
Sdr16c6, Ak2, Rxra, Hif1an, Alyreffm5, Trim31, Egln1, Armh1, Npy5r, Cyp2a12, Hoxa4, Mfsd8, Elp1, Atosb, Chchd3, Igsf23, Pld4, Or4d6, Cttn, Ercc5, Neo1, Art4, Habp4, 4930480E11Rik, Reg3g,
Sirpb1c, Or8b1b, Vmn2r35, Or9k2, Rhox3g, Phyhipl, Or1e22, Vps13b, Pappa2, Ptpn23, Clec2l, Klhl18, Vmn1r65, Kank3, Ephb6, Zeb2, Prss57, P2ry10b, Hdac7, Pramel39-ps, Trim24, Kdm5b, Loricrin, Vdr, Abhd13,
Ankmy2, Srxn1, Ankdd1b, Acvr1, Eeig1, Clk3, Rgmb, Smok2b, Emc9, Rmc1, Prnp, Pnpla5, Pdss1, Itgav, Ipp, Clec4f, Ssbp2, Lrba, Dele1, Nfatc2, Or7h8, Stau1, Crybb3, Fam90a1a, Vmn2r16,
Tex29, Fndc5, Nopchap1, Bambi, Erp29, Zdhhc21, Pcolce, Pnpla1, Nop10, Spats2l, Coq8a, Tnfrsf12a, Ccng1, Timm8b, Rbm47, Skint6, Odr4, Spata31e4, Elmod3, Prb1a, Plin4, Npm3, Nudcd1, Or51m1, Hoxc13,
Or5b98, Fam171a1, Rab3il1, Ccdc77, Hnrnpa1, Abca8b, Zfpm2, Clcn4, Mypop, Vmn1r38, St3gal5, Msi2, Lifr, Pgm5, Tanc1, Dgkd, Hid1, Ulk3, Cwf19l1, Usp37, Eif3k, Aadacl2, Or4b12, Cyp2e1, Atp9b,
Ift52, Gde1, Dhrs7c, Zfp866, St8sia1, Ct45a, Tmem200a, Gm266, Pced1b, Antkmt, Cog1, Nmt1, Fam161a, Peg3, Rcn2, Magea10, Mbnl1, Ly6f, Znrd2, Htra4, S100a1, Lysmd2, Vmn2r23, Apeh, Pno1,
Lce1m, Ripk1, Lamp5, Arhgef15, Zfp600, Srsf4, Zdhhc12, Tex19.2, Tnfrsf19, Slc2a10, Slc2a12, Uchl4, Defb35, Tmc4, SGR000121994.1_XPR003.1, Herc2, Stard5, Anxa9, Cog5, Gpr180, Hsd3b6, Mstn, Kiz, Hcfc1r1, Nol4l,
Aspg, Esd, Taf13, Ap1m1, Pglyrp3, Serpinb1c, Eva1b, Tmem132c, Ntan1, Agbl5, Rabgef1, L1td1, Cops7b, Pofut2, Yipf6, Clec12b, Obp1a, Defb6, Kif2c, Rad51b, Ifi35, Trem2, Slc6a19, Rad50, Lmf1,
Cd209e, Naxd, Pla2g10, Slc45a4, Ppp2r1b, Cx3cr1, Slmap, Pm20d2, Dsel, Spire1, Cpsf4l, Nr1i2, Scp2d1, H3c15, Nr5a2, Aars2, Ankrd34a, Dennd2a, Syngr1, Lrrc74b, Klk15, Or5p6, Pax8, Myh15, Coro6,
Ubqln5, Ckap5, Gdf10, Mrpl27, C1galt1, Cul4a, AI837181, F830016B08Rik, Wdr86, Cort, Sgtb, Pafah1b1, Cep152, Or8d1b, Or5d39, Cnbp, Abhd4, Atg4b, Ms4a6d, Fut8, Caml, Or5g9, Rtp3, Clec2e, Tmem63c,
Phaf1, Cfap157, Smarcc2, Gpx1, Rhox3a, Vmn1r4, Nxpe2, Panx1, Lix1l, Tpbgl, Potefam3e, Med1, Atpsckmt, Gpr15, Pms1, Sfrp2, Cnksr3, Klf10, Aldh1a1, SGR000122283.1_XPR003.1, Frg1, Arhgef17, Gpc6, Vmn2r92, Mcm2,
Zmynd8, Ifit3, Gdf15, Cabp5, Capn10, Tox4, Stk4, Ptprh, Garnl3, Or4c104, Rsbn1l, Pla2g12b, Or51a42, Tm4sf4, Ccl2, Rcan2, Trnt1, Tesc, Ilf2, SGR000122146.1_XPR003.1, Purb, Ccl4, Umodl1, Dpys, Ccdc63,
Tmem165, Tfeb, Etv5, Ergic2, Cnot2, Mettl2, Crisp4, Mapkap1, 2210408I21Rik, Ifna1, Rictor, Mrpl16, Stk31, Usp20, Cmbl, Acbd5, Fabp9, Or55b10, Or2n1c, Ly6g6f, H1f8, Bmpr1a, Tmem141, Krtap19-2, Speer4b,
Ascl1, Cpxm1, Thbs3, Ranbp1, Pank3, Tbx21, Or6c66, Rccd1, Rdh14, Rab10, Padi6, Gng12, Nwd1, Chmp2b, Gata2, Pcdha12, Rxfp4, Rnf139, H6pd, Anp32a, Gins3, Ryk, Prss48, Cntnap4, Pot1a,
Atf6b, Commd5, Ftdc1, Abhd8, Cd7, Slc35f5, Il27ra, Or5p55, Gm815, Anapc16, Fxyd3, Egr3, Tnfrsf4, Stx4a, Arpc5l, Slc13a5, Upf2, Mims1, Aard, Dbx1, Apoc2, Atg3, Nphp1, H2-Q7, Tent5c,
Dmp1, Rhox3h, Tagln3, Alyreffm9, Or55b3, Ccl1, Ssxb1, Cpa6, Gm3488, Ifi207, S100b, Disp3, Hsph1, Sod3, Ythdf1, Slc4a10, Mrps27, Dnajb11, Rpp40, Cetn4, Pdxk, Or4c126, Psmc4, Rprd1a, Brip1,
Macc1, Zscan2, Stard6, Smad7, Psap, Hoxc5, Wt1, Gm13290, Tcerg1, Bloc1s2, P2rx6, Flrt2, Slc26a11, Stc1, Vmn1r18, Mettl6, Rab11b, Mrgpra2a, Zfp771, Xrcc5, Morn5, Qrsl1, Pmpcb, Tmem209, Hdac11,
Ano9, Nup42, Nol12, Prmt9, Atp6v1h, Per2, Asb14, Tm9sf2, Atp6ap1, Speer4c1, Gspt1, Gm13283, Pfdn4, Agmat, Gja10, Gdf3, Ccni, Zfp786, Hba-x, Itprid1, Thrb, Acer3, Clic1, Tcstv3, Chil3,
Epb41l4a, Clock, Tlr11, Wdr62, Fam98b, Pdhx, Bpifa5, Cbr4, Samtor, Arf3, Mmp13, Atp10a, Cog8, Cyp2c23, Ccdc154, Aebp2, Ern1, Cyp11b1, Cwc27, AA986860, Hhat, Mtap, Trhde, Pex16, Ccl21d,
Cdr2l, Trib1, Or8h9, Ndufa10, Samd9l, Pgm2l1, Arsa, Or10g3, SGR000121463.1_XPR003.1, Or12e9, Dnpep, Ccdc91, Or56a5, Plvap, Hcn2, Zkscan6, Abraxas2, Tnpo1, Hexd, Vps13c, Or13f5, Stard10, Gatb, Prss33, Parp8,
Pank2, Zfp808, Tent5d, Fbxo7, Pex1, SGR000121568.1_XPR003.1, SGR000121630.1_XPR003.1, Or12k5, Angptl1, Mcmbp, Apol10a, Nsmaf, Arhgef18, 1810009J06Rik, Ankrd23, Gbp9, Ceacam18, Clcnka, Ace3, SGR000121621.1_XPR003.1, Or2ag15, Ndufb8, Dazap2, Vmn2r-ps158, Cenpc1,
Nup54, Ran, Arih1, Znhit3, Crtc2, Lce1g, Bmerb1, Rab40c, Or8g22, Gm15080, Stx11, Gltd3, Pak6, Mrpl36, Or8k37, Stt3a, Mt1, Tmed2, Bcr, Tti2, Kcnip3, Slc4a7, Itfg1, Paip2b, Btf3,
Med7, Ift43, Dpep1, Map2k2, Slc9a4, Cnr1, Ginm1, Pcf11, Samd10, Or4p19, Gm1553, Hmgn2, Ift54, SGR000122107.1_XPR003.1, SGR000121990.1_XPR003.1, Cactin, Med20, Fzd10, Usp36, Pik3c3, Prim2, Rnaset2a, Smndc1, H2az1, Or5k15,
Tbc1d24, Fbxw11, Wdr77, Fkrp, Abca3, Uchl5, Xtbd1, Eif2b4, SGR000121985.1_XPR003.1, Pebp1, SGR000121506.1_XPR003.1, Surf6, Cep57, Crls1, Havcr1, Sart3, Pold3, Tsen15, Csnk1a1, Clasrp, Nup160, SGR000121647.1_XPR003.1, Rbm44, Ebna1bp2, H1f4,
SGR000121484.1_XPR003.1, SGR000121919.1_XPR003.1, Fntb, Wdr91, Tbl2, SGR000121798.1_XPR003.1, Crnkl1, Prl7b1, B3gnt4, Slc6a12, Slc52a2, Ttc1, SGR000121812.1_XPR003.1, Srfbp1, Zcchc9, SGR000121889.1_XPR003.1, SGR000121860.1_XPR003.1, SGR000121470.1_XPR003.1, SGR000121590.1_XPR003.1, Pgm3, Ppm1h, SGR000121835.1_XPR003.1, Esf1, Lsm6, SGR000121866.1_XPR003.1,
Pdcd2, Pfdn6, SGR000122224.1_XPR003.1, Setd1a, Eral1, SGR000121873.1_XPR003.1, SGR000122357.1_XPR003.1, Ube2l3, Ddx27, SGR000121385.1_XPR003.1, SGR000122085.1_XPR003.1, Rnaseh1, Bltp1, Thap11, Bloc1s4, Potefam3b, SGR000122042.1_XPR003.1, Cyp51, Gins2, Prelid1, Tmed10, SGR000121714.1_XPR003.1, SGR000122101.1_XPR003.1
